Gene set: B3GNT5
Species: Homo sapiens
Database: Harmonizome dataset CM4AI KOLF21J CRISPRi Gene Perturbation Atlas
Description: UDP-GlcNAc:betaGal beta-1,3-N-acetylglucosaminyltransferase 5. This gene encodes a member of the beta-1,3-N-acetylglucosaminyltransferase family. This enzyme is a type II membrane protein. It exhibits strong activity to transfer GlcNAc to glycolipid substrates and is identified as the most likely candidate for lactotriaosylceramide synthase. This enzyme is essential for the expression of Lewis X epitopes on glycolipids. [provided by RefSeq, Jul 2008] (NCBI Entrez Gene Database, 84002)
Set type: gene perturbation
Association: gene-gene perturbation associations by differential expression of gene A following perturbation of gene B
Measurement: gene expression by RNA-seq

Increased expression (238):
MTNR1B, HCRTR1, NXPH4, AKR1C2, MUC6, FOXA2, SLC35G5, HES7, HES3, RRAD, SH2D6, CYP2E1, CYP2A13, COX7A1, ELAVL4, ARHGDIG, HNF4A, CFHR3, LDHD, ABCC9, MS4A4A, NPPC, IGFL3, FCGBP, AADACL3,
TMEM121, NPIPA7, FAM216B, IL2RB, ACOT12, DENND6B, SPAG6, SLC10A5, ALDH8A1, FGF9, S100A2, DLL4, UCP3, BMP8B, RSPO1, GRIA2, SFTPD, GLRA3, SLC28A3, KCNE4, TRDN, TMEM89, PCDHGA11, TMEM276-ZFTRAF1, JAML,
TTLL13, H1-6, IRAG2, C3AR1, ST6GALNAC2, CCER1, MGAT4D, PKD2L1, PLCZ1, ERFE, MPIG6B, SPMAP2L, ZC3H11C, FAM240A, NHERF4, SMIM45, GREP1, H3C3, ACP4, TEX13D, CFAP299, C1QTNF9B, TMPRSS4, EXOC3L1, CCDC121,
LOC124906892, OVOL3, IL6, CXCL14, CATSPERD, IDO2, AGT, VSX2, SAA4, IL1R2, PROC, TMEM196, WNT16, ALOX5, MLANA, POU2F3, LRRN4CL, DYNAP, SOAT2, BEST2, TNFRSF1B, GPR78, C5AR1, DACT3, GAL3ST2,
CCDC152, EFCAB12, AKR1B10, ANAPC2, CLIC5, TCEA3, BCL2L15, NOTCH4, APOH, C9orf50, PTGDS, ARL11, PRSS53, TYR, PRSS54, IL12A, HSPB9, ZP1, NOG, LRTM2, AGXT2, CLEC18C, TF, SEC14L3, EGR2,
ZFP92, ITGB3, RELN, SPATA9, WNT7B, CYS1, B4GALNT1, KLHL1, NOX3, CEL, TNP1, SULT2A1, SPHKAP, AMH, CD248, CALR3, GPRC6A, NPR3, FRMPD2, PPP1R3G, MB, GPRC5A, MMP12, APOL4, KCNK10,
GOLGA8J, MFNG, AOC1, LPO, LRRC26, ASCL2, NEUROD1, GALP, ADRA1B, PRAP1, FGF10, ZBED6, FAM151A, LCP2, CETP, ZNF534, HHIPL2, LST1, PLGLB2, RSPH9, TLE2, CCDC69, CNGB1, DGCR2, KLHL20,
NFATC1, OSGEPL1, SULT4A1, ECI2, NDUFC1, CEP55, PRR12, NOP2, ZNF580, ADGRB3, KNL1, SV2A, IL17C, F7, HPS6, SURF4, TXNDC15, CP, IFT70B, MRPL53, LINC02798, SLC5A2, ITLN2, UTP11, EXOC1,
SNX7, JAK3, NDUFA6, VIPR2, CBR4, GPX4, ADPRM, SCPEP1, CADM4, ADM, CASTOR1, TXNRD2, P4HTM, RPGR, SPATS2, MSTO1, PDE4D, CTCFL, PRRG2, DPF2, MALRD1, GLRA1, FLNA, FADD, CDYL2,
SDF2L1, POLQ, CNN3, ZNF780A, PDP2, PNO1, PMP22, POLR2J2, PITPNM3, SF3B2, CEP135, CLVS1, ZNF335

Decreased expression (103):
XK, THAP10, BTN3A3, TMEM79, NUDT14, SAXO4, FAM186B, SNAP91, NKPD1, ZNF583, NOS2, ZNF284, SOX21, GPR179, OXER1, NPB, CYTIP, MROH6, SUSD2, LILRB3, SNAP25, GABRA1, ZNF862, LYG1, PCDHGA3,
MSMP, CLUL1, GATA2, CIMAP3, KBTBD3, PCDHGA4, RIBC2, IFIT1, NBPF20, TENT5C, DNAJC12, MYH2, PABPC1L2B, GIPR, PRSS3, VPS45, H2AC13, AGBL2, IL10RB, NME6, SLC39A8, MLST8, LSM3, TNFRSF12A, TMEM158,
GPR3, C1QTNF3, FGFR3, PSIP1, TYSND1, CBL, SUCLA2, PDLIM4, ZNF429, H4C16, CCDC33, TCL1A, SCAF8, PTPN13, CBX2, GPATCH4, HRH3, RHOB, DEPTOR, PGF, TMEFF2, HCN2, RTCA, CDH4, S100A13,
ATG10, PPCS, EIF5, MCCC2, CRLF1, BAIAP2, PDE4A, ZSCAN16, PTAR1, CNTN3, SGSH, RNF43, PHEX, PEX11B, KHNYN, XPO1, PRNP, SNCAIP, SLC25A39, SLC25A48, AP1G2, PLCB3, DPP3, ANGPTL4, RAB3IL1,
CFAP90, KANK4, PHYHIP
